Gene set: LJP008 HEPG2 24H-CGP-60474-0.04
Species: Homo sapiens
Database: Enrichr library LINCS L1000 Chem Pert
Set type: genes differentially expressed after treatment with a drug or compound
Resource: https://clue.io/

Up-regulated or higher (141):
SPARCL1, RPL36, LCP1, DUSP14, INPP1, PHLDA2, ELANE, TWIST1, PER2, DYRK2, TWF2, SLC1A3, BCL6, CXCL13, SPRY2, TENT5A, IER5, RIOK3, SNAI2, CLEC2B, GABARAPL1, TRPS1, CGRRF1, PIR, HSPB8,
ZNF430, STX12, ZNF91, GCLC, DNTTIP2, GADD45B, FOXJ3, QPCT, MDM2, SERPINB5, ABHD4, FOLR1, TFF1, HMOX1, ARHGEF3, FABP4, PTX3, HSPA1A, NQO1, KLHDC10, CDKN1A, TAP1, MAFF, APLP2, LY75,
ACBD3, ZNF7, CLU, SOX9, TXNRD1, CCDC86, MYOF, OLFM4, GRN, LRP10, BMP2, ADO, TPD52L1, CERS6, TIMP1, PALLD, STK17A, IKZF1, RRAGC, HSPA4L, GADD45A, GABRE, ACTN1, AHCYL1, HLA-A,
TIGAR, MME, FASTKD5, NAP1L2, ZBTB35, BCL10, LIMA1, RALA, KCNJ16, EMP1, RALGDS, CHERP, MLF1, GSDME, IRF8, HLA-C, GSTM3, RSRC2, SLC12A8, SESN1, HLA-DQA1, HLA-B, S100A10, FDXR, BANK1,
MECOM, ACAA1, ZNF468, TGFA, MICALL1, HHEX, COCH, PDGFC, ALOX15B, KCTD12, ZMAT3, TRIM22, FAM107A, DRAP1, PEA15, FCMR, BHLHE41, HBEGF, RNMT, STC2, MT1E, TP53TG1, SERPINE1, ME1, MT2A,
SCD5, CST3, C3orf52, PSTPIP2, BAG3, XIST, DDIT3, FOSL1, SCPEP1, AKAP8, CELF2, SERTAD2, PLA2G15, PTGDS, PTHLH, CD52

Down-regulated or lower (134):
AEBP1 AQP3 ARHGDIA BEX1 BSG C14orf132 C2CD5 CALR CARHSP1 CBX3 CCNA2 CCNB2 CDC20 CDC25B CEACAM6 CEBPA CHEK2 CIT CKS2 CLIC4 CLPX CMAHP CNN3 COL1A2 COL9A3
CPB2 CXCL12 CYBA DCN DDX3Y DLGAP5 DPYSL2 EBP EIF1AY EIF5A ENPP1 ERBB2 ERBB3 EZH2 FADS1 FASN FDPS FGA FGB FGG FGL1 GGCT GINS2 GLRX HELLS
HMGA2 HMGB1 HMGB3 HMMR HPGD HSD17B11 IDH2 IFITM2 IFITM3 IGFBP1 IGFBP4 IGHM IGL IMPA2 JCHAIN KLF2 LBR LTBP1 LYPLA1 MAD2L1 MAN1A1 MAP4K4 MCM3 MELK MKNK1
MMD MTUS1 NARF NASP NEAT1 NMI NPY NR1H2 NR2F2 NR4A1 NREP PAICS PAPSS2 PDE8A PGM1 PLA2G2A PLCXD1 PLK1 POLE2 PRDX2 PRODH PSMG1 PXMP2 RANBP1 RAPGEF5
RARRES2 RDX RFTN1 RHOBTB3 RPS4Y1 S100A7 S100P SAA4 SCD SERPINF1 SFRP1 SIK1 SLC29A1 SLC2A10 SLC39A8 SLC43A1 SLIT2 SPTSSA ST6GAL1 STMN1 THBS2 TIA1 TMEM123 TMPO TOP2A
TPM1 TUBB TUBB3 TUBB4B TYRP1 UBE2C VCAN YWHAE YWHAH
